# BRD-K19731191

Organism: Homo sapiens
Source: Harmonizome dataset LINCS L1000 CMAP Chemical Perturbation Consensus Signatures
Set type: small molecule perturbation
Association: gene-small molecule associations by differential expression of gene following small molecule perturbation
Measurement: gene expression by L1000 assay

Increased expression (185):
PDXK, DDRGK1, MICAL2, PRELP, DUSP4, KHNYN, RPP38, PPCDC, USP3, MAMLD1, PANK2, DVL1, PDIA5, DSG2, WDR73, RRP7A, NUDT18, CARS2, POMGNT1, TAF6, TM4SF20, AKR1C1, METTL25B, CA6, FOSL2,
SMOX, POLM, INSL4, AKR1C3, PGLS, KRI1, MOK, SKI, PYCR1, MICALL1, NDE1, TNFAIP2, PHLDA1, FHIP2B, TM4SF4, IGF1R, LAMA5, PDLIM2, AKR1C2, ABCC1, SLC19A1, ZNF334, SLC39A4, SIN3B, PLEKHS1,
RPS2, CD151, RPL39L, CENPB, TBL1X, TRABD, MPI, MAN2C1, MAK, NADK, ELOVL1, NFKBIE, TMED3, TICAM1, IL2, APEH, KYNU, AP5S1, USP4, H1-0, IRAK1, PRR7, OR7E14P, TCHH, SLC43A3,
CAMK1D, CLMN, SLC38A1, ACP2, ZNF3, EML3, MKRN3, NF2, INTS11, QTRT1, ITPA, PLEC, IL9, LRCH4, PEX14, POMZP3, PES1, NCF2, LMCD1, MARK2, NFIC, LY6E, ESF1, MAVS, GAA,
AP3S2, INHBA, CAMKK2, MYO3A, TMED1, OSGIN2, CUX1, TASP1, REXO4, CLCN7, PTGES, SCRIB, GCNT3, FKBP2, IRS1, MYO5C, SLC7A11, ETV4, MLST8, TMEM94, IDUA, R3HDM4, PDE10A, FAHD2A, BCL2L1,
ZNF79, ADAM8, ARIH1, ZKSCAN7, NOP56, MAGEA12, LRFN3, TPRA1, XPNPEP1, CCR7, NUCKS1, CGREF1, CDKN2A, CHMP6, FADS1, FAAP100, USP19, DKK1, AOPEP, PTCD1, IL4, OPLAH, FA2H, ANTKMT, C2orf72,
DCUN1D2, ADGRE5, STK24, KLHL28, BOP1, CTDSPL, E4F1, CBX6, INO80B, GFER, ZNF133, ZNF783, CEP170B, SLC2A1, DOK4, NAT9, PDE9A, JMJD4, TMEM161A, PKM, RPGRIP1L, SLC24A1, STAMBP, ALDH3A1, NOC4L,
SLC35E1, TGFBI, B4GALT2, SMPD2, CSTPP1, FXYD2, SPTBN2, ADGRG2, DGKA, ARHGEF10L

Decreased expression (168):
LGMN, HOXA4, DNASE1L3, HOXA5, MSRA, VAMP3, RNASE3, GBA3, MYL6, SEM1, CLINT1, C1QB, DAB2, SENP5, CTSG, CIT, GLO1, PGLYRP1, DSN1, CHEK2, BHMT2, MS4A4A, CYP4A11, DEFA4, KIF11,
GIPC2, CETP, RNASE1, TPX2, RGN, HADHB, TRHDE, PAMR1, TAF7, A2M, TCN2, BHMT, C1QA, MMP8, ISCU, POU5F1B, ADCYAP1, MGST3, ETNK2, CLIC2, LARP4, SPAG5, SYP, ASPA, NOCT,
C1orf54, SELENOP, CD5L, MAPRE1, AGT, CRYAA, SLC22A11, LRRC8B, SPATS2, PARM1, APOE, TNFSF18, DCTN5, ENTPD7, ACTG2, DHX29, MYL9, OLFM1, WAS, PRAMEF10, KCNK3, ABCA8, MS4A6A, MNDA, RNASE6,
CUBN, SLC22A6, KPNA2, MS4A3, CDKAL1, M6PR, SLC12A3, BPI, SERPINI1, HJURP, DHFR, PPA1, NMRK1, SUCLG1, RND3, CEACAM8, DDR2, GLYAT, SERPINF1, SLC17A1, MYL12A, UNC13B, UNG, NDN, POLB,
IL6ST, ARMC8, CCNE2, SLC7A2, EIF4EBP2, TROAP, CXCR4, VPS45, ADGRA3, FGF14, KHDRBS3, PCYOX1, SPARCL1, MTREX, CCNK, DNTTIP2, KIF20A, EIF2B3, VCAM1, SLC35A1, PIP4K2A, SKAP2, PPP2CA, CITED2, COG7,
ACO2, NTAN1, TTC1, OLFML3, GIMAP4, COX4I1, SF3B1, ASPM, TMPO, CXCL12, LOC730101, ACKR5, GTF2E2, RNASET2, NDST4, PPP2R5A, DENND2D, DSCC1, CRKL, HOXA2, GOLPH3L, BUB1B, UBA5, TWF1, ALDH9A1,
BCL2, LCP2, HSPB8, DMPK, PSMB3, PTTG1, B3GALT4, YES1, NOX1, PLEK, GLE1, COXFA4, PARP8, GCA, RBM14, G6PC1, KHK, NUDT21
